Organism: Homo sapiens
Source: Enrichr library Table Mining of CRISPR Studies
Set type: hits from tables of published CRISPR screens

Genes (17):
- ADGRG1 (adhesion G protein-coupled receptor G1)
- CCN2 (cellular communication network factor 2)
- CSPG5 (chondroitin sulfate proteoglycan 5)
- DBX1 (developing brain homeobox 1)
- DDR2 (discoidin domain receptor tyrosine kinase 2)
- EDNRB (endothelin receptor type B)
- EFNB3 (ephrin B3)
- FAM174B (family with sequence similarity 174 member B)
- FEZF2 (FEZ family zinc finger 2)
- FGFR3 (fibroblast growth factor receptor 3)
- FLRT2 (fibronectin leucine rich transmembrane protein 2)
- NEXN (nexilin F-actin binding protein)
- SLC44A5 (solute carrier family 44 member 5)
- SLIT1 (slit guidance ligand 1)
- SOX3 (SRY-box transcription factor 3)
- TAGLN3 (transgelin 3)
- TMEM163 (transmembrane protein 163)

Gene list: Equal greater es differentiated day, PMC3994032 (Table1)
Study: PMC3994032
